Gene list: BC-14-CG34_10uM
Species: Homo sapiens
Database: Harmonizome dataset NIBR DRUG-seq U2OS MoA Box Gene Expression Profiles
Description: Dose=10uM, 2-[[5-chloro-2-[4-[4-(4-methylpiperazin-1-yl)piperidin-1-yl]-2-propan-2-yloxyanilino]pyrimidin-4-yl]amino]-N-cyclobutylbenzenesulfonamide (Novartis, 59737629)
Link: https://pubchem.ncbi.nlm.nih.gov/compound/59737629
Set type: drug perturbation
Association: gene-drug perturbation associations by differential expression of gene following drug perturbation
Measurement: gene expression by RNA-seq

Increased expression (89):
- MT2A (metallothionein 2A)
- SERPINE1 (serpin family E member 1)
- SCNN1A (sodium channel epithelial 1 subunit alpha)
- PMEPA1 (prostate transmembrane protein, androgen induced 1)
- DHCR7 (7-dehydrocholesterol reductase)
- MT1E (metallothionein 1E)
- NNMT (nicotinamide N-methyltransferase)
- DAD1 (defender against cell death 1)
- SH3D19 (SH3 domain containing 19)
- MYL2 (myosin light chain 2)
- HRNR (hornerin)
- ITM2C (integral membrane protein 2C)
- GRN (granulin precursor)
- LRRC8A (leucine rich repeat containing 8 VRAC subunit A)
- NPC2 (NPC intracellular cholesterol transporter 2)
- CTSB (cathepsin B)
- MRPL13 (mitochondrial ribosomal protein L13)
- FDPS (farnesyl diphosphate synthase)
- RPS18 (ribosomal protein S18)
- BEX2 (brain expressed X-linked 2)
- TGM2 (transglutaminase 2)
- RPS16 (ribosomal protein S16)
- HDAC5 (histone deacetylase 5)
- RPS3 (ribosomal protein S3)
- FDFT1 (farnesyl-diphosphate farnesyltransferase 1)
- CRYAB (crystallin alpha B)
- NOP53 (NOP53 ribosome biogenesis factor)
- CCN2 (cellular communication network factor 2)
- MYL6 (myosin light chain 6)
- TIMP1 (TIMP metallopeptidase inhibitor 1)
- ERG28 (ergosterol biosynthesis 28 homolog)
- PER1 (period circadian regulator 1)
- ITGB5 (integrin subunit beta 5)
- SCD (stearoyl-CoA desaturase)
- SOAT2 (sterol O-acyltransferase 2)
- SERF2 (small EDRK-rich factor 2)
- ITGA3 (integrin subunit alpha 3)
- ETV4 (ETS variant transcription factor 4)
- VAT1 (vesicle amine transport 1)
- CLPTM1L (CLPTM1 like)
- PPIC (peptidylprolyl isomerase C)
- TMSB10 (thymosin beta 10)
- MVD (mevalonate diphosphate decarboxylase)
- MSMO1 (methylsterol monooxygenase 1)
- SREBF2 (sterol regulatory element binding transcription factor 2)
- RHOC (ras homolog family member C)
- MFGE8 (milk fat globule EGF and factor V/VIII domain containing)
- IGFBP7 (insulin like growth factor binding protein 7)
- GABARAP (GABA type A receptor-associated protein)
- SQSTM1 (sequestosome 1)
- RPL13A (ribosomal protein L13a)
- FADS2 (fatty acid desaturase 2)
- SAA2 (serum amyloid A2)
- QPRT (quinolinate phosphoribosyltransferase)
- GADD45B (growth arrest and DNA damage inducible beta)
- MFAP2 (microfibril associated protein 2)
- ID3 (inhibitor of DNA binding 3)
- CTSL (cathepsin L)
- FN1 (fibronectin 1)
- ACSS2 (acyl-CoA synthetase short chain family member 2)
- MT1H (metallothionein 1H)
- LMBR1 (limb development membrane protein 1)
- MMAB (metabolism of cobalamin associated B)
- RPS11 (ribosomal protein S11)
- GPX4 (glutathione peroxidase 4)
- HMOX1 (heme oxygenase 1)
- ARPC1B (actin related protein 2/3 complex subunit 1B)
- UBXN6 (UBX domain protein 6)
- PPP1R15A (protein phosphatase 1 regulatory subunit 15A)
- TMEM97 (transmembrane protein 97)
- CTSD (cathepsin D)
- ZYX (zyxin)
- PHACTR3 (phosphatase and actin regulator 3)
- BATF (basic leucine zipper ATF-like transcription factor)
- HS1BP3 (HCLS1 binding protein 3)
- RNASEH2A (ribonuclease H2 subunit A)
- RPL37 (ribosomal protein L37)
- RPL19 (ribosomal protein L19)
- PINK1 (PTEN induced kinase 1)
- MS4A15 (membrane spanning 4-domains A15)
- MAFF (MAF bZIP transcription factor F)
- GSN (gelsolin)
- RPLP0 (ribosomal protein lateral stalk subunit P0)
- IER3 (immediate early response 3)
- MRPL34 (mitochondrial ribosomal protein L34)
- GAPDH (glyceraldehyde-3-phosphate dehydrogenase)
- COL4A2 (collagen type IV alpha 2 chain)
- EGFL7 (EGF like domain multiple 7)
- MT1X (metallothionein 1X)

Decreased expression (42):
RRM2, HSP90AB1, SLC25A21, RAN, TFRC, TPI1, PCLAF, ATP5MC1, MTHFD2, BIRC5, NDUFAF8, TUBA1B, YWHAQ, COTL1, TUBB4B, CDCA3, PTGES3, TOP2A, CCT4, PDLIM1, GTF2A2, DYNLL1, PSMB1, CENPX, YBX1,
CSE1L, ATP5F1B, GLS2, CCT2, MAB21L4, PGK1, HSPA1A, PLK2, SIVA1, ANXA1, SRSF3, DLGAP5, SRSF9, STMN1, DNAJA1, CPA4, DHRS2
